CPC018 A375 6H-arvanil-10.0
Homo sapiens, Enrichr library LINCS L1000 Chem Pert

Set type: genes differentially expressed after treatment with a drug or compound
Resource: https://clue.io/

Up-regulated or higher (14):
C5, MELK, MAU2, DICER1, PRY, IGHM, PTK2B, CCDC144A, HSPH1, CAPRIN1, KAT7, KHDRBS3, DTL, CALM1

Down-regulated or lower (7):
- ACOX1 (acyl-CoA oxidase 1)
- ALDOA (aldolase, fructose-bisphosphate A)
- AP1M2 (adaptor related protein complex 1 subunit mu 2)
- BEX4 (brain expressed X-linked 4)
- EHD2 (EH domain containing 2)
- SMC3 (structural maintenance of chromosomes 3)
- TMT1A (thiol methyltransferase 1A)
